APLNR
Homo sapiens, CM4AI KOLF21J CRISPRi Gene Perturbation Atlas, Harmonizome

Up-regulated genes (189):
ABCA1, ACKR3, ACOT8, ADAMDEC1, ADAT3, AGR2, ALLC, ANAPC4, AQP6, ARHGAP21, ARHGDIB, ARHGEF15, ASCL2, ATP13A4, ATP2B3, BHLHA15, BLNK, BMP8B, BTN3A3, C10orf90, C1QTNF9B, C2orf66, C2orf80, C3orf49, C7,
C9orf57, CAGE1, CALCB, CATSPER1, CATSPERZ, CCT6A, CD160, CDHR4, CDK3, CDSN, CELA3B, CEP97, CER1, CFAP61, CHRFAM7A, CLDN19, CLDN22, CLRN2, COG5, CRYBA1, CRYGC, CSRP3, CYP2A6, CYP4B1, DERPC,
DIO1, DLL4, EFCAB3, EMILIN1, EPCIP, FABP4, FAM111A, FAM219A, FAM221B, FAM240C, FAM90A1, FCAR, FCGR2B, FER1L6, FFAR4, FGF17, FOLR1, FOXD1, GABRG1, GJA3, GLUD2, GOLGA8Q, GOLGA8T, GPATCH1, GSDMA,
HABP4, HACD2, HCRTR1, HMGCS2, HOXD10, HSD17B10, HTR6, IGFALS, IL15RA, KCTD10, KIF4B, KLK5, KRTAP12-1, KRTCAP2, LAPTM5, LDLR, LILRB3, LIX1L, LOC124903233, LRRTM2, LY86, LYL1, MAGED4B, MAPK8IP3, MR1,
MS4A5, MTUS1, MYORG, NFE2, NOTUM, NPIPA3, NPIPB8, OR2A1, OR2AG1, OR2L2, OSTM1, OTUD5, PARP3, PBOV1, PCDHA3, PGR, PIM1, POPDC2, POU3F3, PPM1H, PRAG1, PRH2, PRR15L, PRSS22, PSMA8,
PTGER4, PTGR1, PTPN20, PTTG2, PYCARD, RAB44, RAB7B, RBIS, RPS6KA1, RS1, RSPH14, SAA1, SAMD11, SCNN1B, SDR16C5, SEMA6D, SFTA2, SIGLEC15, SIRT3, SKAP1, SLC10A6, SLC23A3, SLC25A44, SLC27A6, SLC33A2,
SLC4A1, SLC7A4, SLX1A, SLX1B, SMIM45, SOSTDC1, SP6, SPATA22, SPINT4, SPRR2F, TAPBPL, TAS2R10, TBX3, TCF20, TDO2, TDRD6, TEX101, THOP1, TIAM1, TMEM191B, TMEM231, TMEM245, TMEM45B, TMPRSS11F, TNFRSF19,
TPH1, TPTE, TPTE2, TRIM50, TRPM8, UBXN10, UCN, UGT1A8, ULBP3, VMO1, WFDC1, ZAR1L, ZDHHC14, ZMYND10
